# CPD001 MCF7 6H-trichostatin a-10.0

Organism: Homo sapiens
Source: Enrichr library LINCS L1000 Chem Pert
Set type: genes differentially expressed after treatment with a drug or compound
Resource: https://clue.io/

Up-regulated or higher (80):
- PACSIN3 (protein kinase C and casein kinase substrate in neurons 3)
- CDKN2A (cyclin dependent kinase inhibitor 2A)
- DHRS12 (dehydrogenase/reductase 12)
- CCKBR (cholecystokinin B receptor)
- FRS2 (fibroblast growth factor receptor substrate 2)
- DR1 (down-regulator of transcription 1)
- KCNJ13 (potassium inwardly rectifying channel subfamily J member 13)
- ABCC8 (ATP binding cassette subfamily C member 8)
- CCNA1 (cyclin A1)
- NCR3 (natural cytotoxicity triggering receptor 3)
- CEP68 (centrosomal protein 68)
- DOCK2 (dedicator of cytokinesis 2)
- APAF1 (apoptotic peptidase activating factor 1)
- MAP2K2 (mitogen-activated protein kinase kinase 2)
- ESRRA (estrogen related receptor alpha)
- C10orf95 (chromosome 10 open reading frame 95)
- ARHGAP11A (Rho GTPase activating protein 11A)
- TAF7L (TATA-box binding protein associated factor 7 like)
- CYP2A6 (cytochrome P450 family 2 subfamily A member 6)
- TEDC2 (tubulin epsilon and delta complex 2)
- CFH (complement factor H)
- ACKR4 (atypical chemokine receptor 4)
- TLL2 (tolloid like 2)
- ATP6V1D (ATPase H+ transporting V1 subunit D)
- GTF2H3 (general transcription factor IIH subunit 3)
- BAX (BCL2 associated X, apoptosis regulator)
- HIC2 (HIC ZBTB transcriptional repressor 2)
- PROM1 (prominin 1)
- ABR (ABR activator of RhoGEF and GTPase)
- TCP11L1 (t-complex 11 like 1)
- CA12 (carbonic anhydrase 12)
- CPNE6 (copine 6)
- CRISP1 (cysteine rich secretory protein 1)
- VWA7 (von Willebrand factor A domain containing 7)
- NOTCH1 (notch receptor 1)
- RIPOR1 (RHO family interacting cell polarization regulator 1)
- AGPAT1 (1-acylglycerol-3-phosphate O-acyltransferase 1)
- CCDC144A (coiled-coil domain containing 144A)
- GHR (growth hormone receptor)
- PLS1 (plastin 1)
- PRPF18 (pre-mRNA processing factor 18)
- ARHGAP28 (Rho GTPase activating protein 28)
- NEUROG3 (neurogenin 3)
- ZNF586 (zinc finger protein 586)
- ATP6V0A2 (ATPase H+ transporting V0 subunit a2)
- ASIP (agouti signaling protein)
- MAP3K4 (mitogen-activated protein kinase kinase kinase 4)
- ALAS1 (5'-aminolevulinate synthase 1)
- LEPR (leptin receptor)
- CA5BP1 (carbonic anhydrase 5B pseudogene 1)
- ANGPT2 (angiopoietin 2)
- AMDHD2 (amidohydrolase domain containing 2)
- CDS2 (CDP-diacylglycerol synthase 2)
- PAGR1 (PAXIP1 associated glutamate rich protein 1)
- HERC6 (HECT and RLD domain containing E3 ubiquitin protein ligase family member 6)
- DBH (dopamine beta-hydroxylase)
- GADD45A (growth arrest and DNA damage inducible alpha)
- DSG2 (desmoglein 2)
- ZNF91 (zinc finger protein 91)
- APOE (apolipoprotein E)
- ABCD1 (ATP binding cassette subfamily D member 1)
- CLASP2 (cytoplasmic linker associated protein 2)
- PPP6R1 (protein phosphatase 6 regulatory subunit 1)
- HAB1
- C9orf40 (chromosome 9 open reading frame 40)
- DDR1 (discoidin domain receptor tyrosine kinase 1)
- DUSP22 (dual specificity phosphatase 22)
- AURKA (aurora kinase A)
- MCOLN1 (mucolipin TRP cation channel 1)
- CIB2 (calcium and integrin binding family member 2)
- CTSZ (cathepsin Z)
- ATF7IP (activating transcription factor 7 interacting protein)
- ELP4 (elongator acetyltransferase complex subunit 4)
- APIP (APAF1 interacting protein)
- CD164 (CD164 molecule)
- APPBP2 (amyloid beta precursor protein binding protein 2)
- ATN1 (atrophin 1)
- PTPRC (protein tyrosine phosphatase receptor type C)
- DICER1 (dicer 1, ribonuclease III)
- CHRDL1 (chordin like 1)

Down-regulated or lower (87):
AASDHPPT ADSL AFF1 ALDOC ARAP2 ARHGAP32 ARID4B ASGR1 ASMT ATP2A3 ATP6V1C1 ATP9A B3GALT1 BLK BTG3 CASP1 CASP3 CASP6 CCHCR1 CCNH CD3G CD4 CD81 CDKN1A CEP76
CFTR CGA CHD3 CLCNKB CLN3 COA1 COL4A3 COPZ1 COX7C CTRL CYLD CYP2A7P1 DAXX DCAF11 DMAC2L DNAI2 DPYSL4 DSP EHD2 ELK4 EP300 FBXO11 FERMT2 GAL GAPDH
GPR161 GRB10 HLA-DOA IFNGR1 JMJD6 JPT2 KBTBD2 LSM14A METRN MNAT1 MOG NPAS2 NPRL3 NQO2 NUP214 NUSAP1 OR10J1 OXA1L P2RY13 PCM1 PCMT1 PRR14L RECK RFX5 RGS10
SMNDC1 SPTAN1 STAT5B TAF6 TDP2 TMCO1 TMEM258 TRAPPC6A TUBB6 USP14 YRDC ZSCAN12
